Organism: Homo sapiens
Source: Harmonizome dataset DeepCoverMOA Drug Mechanisms of Action
Set type: drug perturbation
Association: gene-small molecule associations by differential expression of gene following small molecule perturbation
Measurement: protein expression by mass spectrometry

High expression (100):
UFC1 NECTIN1 ANKRD20A4P TCP11L2 ATE1 KLHL20 RETREG2 BCLAF3 RAB40C SBNO2 TOX2 HSBP1 RGPD2 STOML1 CENPP SNX33 ISL2 TTL SIKE1 JRK TNKS2 UVRAG YIF1A MDM2 HEMK2
E2F2 CNOT8 TRMT2B TEFM BAIAP2 RAB19 ZNF669 TMEM131L CLCN2 SKP2 CDON OTX1 SESN1 KALRN ADAM21 UNC93B1 DDX11 CKS2 SMARCD3 TPGS2 HDIP1 BICRAL SH3YL1 TP73 HAL
TRIB3 EPOP PI4K2B ZNF865 CSGALNACT2 GFOD1 TM9SF3 GSKIP HPX PWWP2B CUL9 LTBP4 COMMD6 WDR20 FAM234B KPTN RASGRP2 MIGA2 RPGR NHSL1 ZNF8 CYBC1 CRPPA ADGRL1 ZNF814
NME4 COBL BDP1 ZNF587 ESYT2 GALNT6 RBBP9 RPE RTL6 PPM1L MPND CCDC9B MKRN1 DXO ALDOA RIN3 ELOVL1 HDAC7 CTNND2 AHI1 CMC1 COMTD1 BET1 ALG10B CPTP

Low expression (100):
CROCC2 DIPK1B PLA2G6 PRAME CA8 NAGS RAB11FIP4 BBS9 JPT1 AZGP1 YPEL5 F10 LRP4 HAS3 IFI30 TPM4 WASHC3 VASN AP1S2 HTD2 KLC3 KIZ MARCKS SLC9A7 ACE
ST6GALNAC4 PLEKHA3 KMT2B FRMPD1 COL6A6 DCAF12 APOE ZNF169 CADPS ABCB6 DPY30 ZNF417 FGFBP1 APOB MBP MFSD6 IGFBP5 ODF2L CTDSP1 HNF4A ZNF428 TMEM98 FLII PLPP2 SDHAF4
PPP1R2 AGPAT2 NTN1 CD58 RNF115 CAPN5 GID8 ZNF503 BLOC1S3 LACTB USP53 HBA1 PIP4P1 BRSK1 SLC7A1 DCLRE1A DHDDS KCTD5 CRY2 PRDM2 TPM2 KLHL18 SVBP MARCKSL1 TTYH3
C18orf32 GPATCH3 FBXO41 SLC45A1 PROSER3 CYP4F22 ITM2C KLHL23 TMEM135 NOMO1 VWA5B2 CDKN1B CDC42EP2 CDC42EP3 TPM1 GUSB FNBP1 PTBP1 CBR1 FBXO44 CYP4F11 RNF181 TAPBP BTBD3 ATG4A

Set: Sulcotrione
Link: https://pubchem.ncbi.nlm.nih.gov/compound/91760
